WNK1
Homo sapiens, Harmonizome dataset CM4AI KOLF21J CRISPRi Gene Perturbation Atlas

WNK lysine deficient protein kinase 1. This gene encodes a member of the WNK subfamily of serine/threonine protein kinases. The encoded protein may be a key regulator of blood pressure by controlling the transport of sodium and chloride ions. Mutations in this gene have been associated with pseudohypoaldosteronism type II and hereditary sensory neuropathy type II. Alternatively spliced transcript variants encoding different isoforms have been described but the full-length nature of all of them has yet to be determined.[provided by RefSeq, May 2010] (NCBI Entrez Gene Database, 65125)

Set type: gene perturbation
Association: gene-gene perturbation associations by differential expression of gene A following perturbation of gene B
Measurement: gene expression by RNA-seq

Increased expression (240):
GOLGA6L4, IGFL3, HEATR9, VIPAS39, CX3CL1, TMEM176B, BTC, MAGEA2, FGL1, TM4SF20, TNFSF14, MYBPC3, SLC26A4, HECA, TNFRSF14, CCDC13, PTPRC, OAS2, OR2A1, HHEX, GPALPP1, HBA2, SYCP2, NDRG1, GJA3,
PEAR1, CLEC19A, MTAP, CRH, S100A1, GNRH2, GNRHR, MISP, HBZ, HBD, HBM, COQ3, BMP5, EDDM3A, UNC45B, SH2D6, GJA10, KCNJ1, PAX3, SLC16A6, OLIG1, XCL1, OLFM4, RPE65, C19orf67,
ADAD2, BCR, SPATA31G1, CBY2, CLXN, CBLIF, PLAAT2, G6PC1, TCIM, FYB1, GBP6, CLDN16, AHCYL2, GPR35, DNAAF6, TMEM225B, SPMAP1, FAM90A12, CSNK2A2IP, TEX53, DPEP2NB, REELD1, GREP1, H4C12, MINDY4B,
ARMH2, CCDC197, GPR33, FFAR1, PLB1, CDK5R2, PRR4, NPFF, PRR18, OR2L8, GZMK, TLR6, DPP10, SIM2, PTP4A1, TAS1R1, PNPLA1, TAF9B, APOBEC3A, LMNTD2, PROX2, IQCF1, TSPAN1, UGT2B4, SPATC1,
TAF1L, ABCA8, MROH5, CATSPER3, GLT1D1, CRYBB3, CXCR2, CXCR3, QNG1, WFDC9, MAB21L3, EVPLL, LMOD2, ISLR, CHI3L1, MTHFD2, AQP7, TESPA1, DBX2, FZD1, SEC22C, ZNF366, GAL3ST2, CSF2RB, CH25H,
CD28, RAB40A, EXTL1, HSF4, EGR2, FAIM2, ERVV-1, POU4F2, GPR142, PLA2G5, GOLGA8O, GOLGA8M, RIIAD1, ITGAD, BCL2A1, MYADML2, DEFB135, ANAPC4, CDRT15L2, KLK5, FGR, AICDA, ITGB7, ITGB2, ITGB3,
ANKRD53, AGAP2, UBXN10, CHST5, PRAM1, C9orf57, LANCL3, PITX2, MDN1, CETP, OR6B1, NPC1L1, PIK3R6, ST18, TFCP2, IL33, LPO, POPDC2, ASCL2, PSD2, MMP12, GH2, SPACA3, LEP, PCDHGA11,
AMER3, DHRS9, RBP4, FXYD2, FAM81B, FITM1, ARMCX3, ACKR2, NFE2, MAS1, CNTNAP2, DSCC1, PACC1, NXPH2, LHCGR, FAM78A, NHLH1, TMEM50A, TAF1B, ABHD1, PSTPIP1, ICAM5, NLGN1, COMMD9, RFTN2,
STK10, ABHD15, RWDD4, RIOX1, ZNF699, IGFBP4, APMAP, ZNF766, PTPRA, THSD7A, INPP5J, CD82, EEF1AKMT3, ALKBH2, ROBO1, NAP1L2, SHTN1, CHEK2, CWC25, ZBTB21, SPC24, FYCO1, EDNRB, PPP3CC, TMC1,
AFAP1, DCAF6, BRINP2, SMCR8, DRC4, H4C11, DLG2, ZYG11A, DR1, MET, ZNF524, RHOB, GRINA, DNLZ, MED15

Decreased expression (116):
SPMAP2L, GFAP, WNK1, CRYL1, SLC39A5, NOD2, PPP2R3B, TMC2, ASCL5, KIF19, LAG3, KCTD4, PPP1R3A, SLCO1C1, TRPM6, LRRC74B, CCDC68, TOMM20L, TNNI1, C1orf202, ALKAL1, LMNTD1, TFF3, TRIM31, PGC,
CPNE7, CPED1, TAS2R31, ERBB3, PIP5KL1, FER1L6, PLAGL2, TRIM17, CPNE8, CLPSL1, CLRN1, ADRA2A, SAMD5, MR1, FAM151A, MRPL18, THBD, C11orf16, CXCR4, SFRP4, ACSM1, ATP6V1G2, OR4D1, GLRB, LRP3,
WDR13, IQSEC2, GRK3, NBPF19, TLE6, PNPLA2, PHF6, AKAP1, SDHAF1, PTTG1IP, NPRL2, PIF1, ZNF736, RBFA, DOP1A, SAPCD1, RLIM, TMX1, HAAO, GPR157, FAM24B, MADD, FBXO30, TMTC4, VAMP7,
CPSF4, TMEM243, UBE2V1, TATDN3, CPS1, TOR1B, CACNA1H, ATG12, PEX19, PNKP, ZNF488, ARTN, SULF2, LPCAT3, AGFG1, IGLON5, WSCD2, CCSER1, CACNG8, PADI4, POLR1H, ZNF610, CHRNA7, REV1, RHOT1,
PLA2G12A, B4GALT1, PPP6R2, LIMS2, B3GAT1, ZNF444, NANP, ERVK3-1, ENTR1, VEZT, TSPYL5, CCZ1, SNRPD1, PPARGC1A, PCYT2, ERGIC2
